Gene list: guaifenesin-3431
Species: Homo sapiens
Database: Harmonizome dataset CMAP Signatures of Differentially Expressed Genes for Small Molecules
Set type: small molecule perturbation
Association: gene-small molecule associations by differential expression of gene following small molecule perturbation
Measurement: gene expression by microarray

Increased expression (97):
- GREB1 (growth regulating estrogen receptor binding 1)
- MRTFA (myocardin related transcription factor A)
- TAF1C (TATA-box binding protein associated factor, RNA polymerase I subunit C)
- PMEL (premelanosome protein)
- ATM (ATM serine/threonine kinase)
- UNC119 (unc-119 lipid binding chaperone)
- FOXN3 (forkhead box N3)
- RPL18 (ribosomal protein L18)
- NR2C1 (nuclear receptor subfamily 2 group C member 1)
- FANCC (FA complementation group C)
- IQCE (IQ motif containing E)
- ARHGAP44 (Rho GTPase activating protein 44)
- SERPINF1 (serpin family F member 1)
- ATPAF2 (ATP synthase mitochondrial F1 complex assembly factor 2)
- CBL (Cbl proto-oncogene)
- RELB (RELB proto-oncogene, NF-kB subunit)
- SYCP2 (synaptonemal complex protein 2)
- CTNS (cystinosin, lysosomal cystine transporter)
- PRF1 (perforin 1)
- ALOX15 (arachidonate 15-lipoxygenase)
- MIA2 (MIA SH3 domain ER export factor 2)
- OLFML2A (olfactomedin like 2A)
- TADA2A (transcriptional adaptor 2A)
- MDM2 (MDM2 proto-oncogene)
- DHRS2 (dehydrogenase/reductase 2)
- DOC2A (double C2 domain alpha)
- H2AC13 (H2A clustered histone 13)
- ZNF500 (zinc finger protein 500)
- ZNF117 (zinc finger protein 117)
- POLL (DNA polymerase lambda)
- RPS28 (ribosomal protein S28)
- MEFV (MEFV innate immunity regulator, pyrin)
- GYG2 (glycogenin 2)
- AP1S1 (adaptor related protein complex 1 subunit sigma 1)
- PKP3 (plakophilin 3)
- AP3M2 (adaptor related protein complex 3 subunit mu 2)
- OSGIN2 (oxidative stress induced growth inhibitor family member 2)
- SERHL2 (serine hydrolase like 2)
- FBXW4P1 (F-box and WD repeat domain containing 4 pseudogene 1)
- PPFIA3 (PPFI scaffold protein A3)
- IL1R2 (interleukin 1 receptor type 2)
- SCAMP4 (secretory carrier membrane protein 4)
- MTA2 (metastasis associated 1 family member 2)
- PATJ (PATJ crumbs cell polarity complex component)
- PHF20 (PHD finger protein 20)
- FKBP8 (FKBP prolyl isomerase 8)
- SRPX (sushi repeat containing protein X-linked)
- PGBD5 (piggyBac transposable element derived 5)
- TMOD1 (tropomodulin 1)
- ARHGDIA (Rho GDP dissociation inhibitor alpha)
- EHD1 (EH domain containing 1)
- KPNB1 (karyopherin subunit beta 1)
- PDE3B (phosphodiesterase 3B)
- ANXA2P3 (annexin A2 pseudogene 3)
- IL1B (interleukin 1 beta)
- SPARCL1 (SPARC like 1)
- DIMT1 (DIM1 rRNA methyltransferase and ribosome maturation factor)
- TFE3 (transcription factor binding to IGHM enhancer 3)
- STOML1 (stomatin like 1)
- TBX10 (T-box transcription factor 10)
- OTUB2 (OTU deubiquitinase, ubiquitin aldehyde binding 2)
- PLCH1 (phospholipase C eta 1)
- MDM4 (MDM4 regulator of p53)
- PRKD3 (protein kinase D3)
- NGDN (neuroguidin)
- TBC1D22A (TBC1 domain family member 22A)
- CD82 (CD82 molecule)
- CILK1 (ciliogenesis associated kinase 1)
- KLHL22 (kelch like family member 22)
- RAB3IL1 (RAB3A interacting protein like 1)
- MYL4 (myosin light chain 4)
- DSCAM (DS cell adhesion molecule)
- SP100 (SP100 nuclear body protein)
- TNS1 (tensin 1)
- JHY (junctional cadherin complex regulator)
- CLN6 (CLN6 transmembrane ER protein)
- FDPS (farnesyl diphosphate synthase)
- MTCP1 (mature T cell proliferation 1)
- PLAGL1 (PLAG1 like zinc finger 1)
- SIRT3 (sirtuin 3)
- SLC23A2 (solute carrier family 23 member 2)
- CXCR4 (C-X-C motif chemokine receptor 4)
- PCNX2 (pecanex 2)
- NSD3 (nuclear receptor binding SET domain protein 3)
- ICAM1 (intercellular adhesion molecule 1)
- HP (haptoglobin)
- GLYR1 (glyoxylate reductase 1 homolog)
- LY6D (lymphocyte antigen 6 family member D)
- EYA3 (EYA transcriptional coactivator and phosphatase 3)
- ASAP1-IT1 (ASAP1 intronic transcript 1)
- BORCS6 (BLOC-1 related complex subunit 6)
- SMTN (smoothelin)
- AFAP1 (actin filament associated protein 1)
- DRC9 (dynein regulatory complex subunit 9)
- RGS12 (regulator of G protein signaling 12)
- HPS1 (HPS1 biogenesis of lysosomal organelles complex 3 subunit 1)
- SRCAP (Snf2 related CREBBP activator protein)

Decreased expression (98):
ABHD4, ASAP1, B4GALT2, BAHD1, BATF, BBC3, BICRA, BIN3, CAMTA2, CDK3, CEBPA, CENPI, CGREF1, CHST7, CLSPN, COPS7B, CPPED1, CTDP1, DCAF13, DDX6, DGKE, EPB41L5, ERCC4, FAM114A2, FAM53B,
FGD6, GINS4, GNA12, GTF2H3, HIRA, HSPA1L, IFT81, IMPDH1, INF2, KDM5C, KDM7A, KREMEN2, LYPLA2P1, LZTFL1, MAFB, MAN2C1, MAP6D1, MDN1, MEIS2, MFHAS1, MGC12488, MINDY1, MMP15, NAGPA, NES,
NR1D2, NUS1P3, PARP16, PGPEP1, PHLPP1, PLA2G3, PLEKHB1, PLEKHG6, POLR1B, PRR14L, PSME3IP1, PTDSS2, QSER1, RANBP17, RAPGEFL1, RNF126P1, RNF170, RNF31, RRAGB, SLC17A5, SP1, SPRYD7, SSR3, STAG3L1, STAG3L4,
STARD5, TFAP4, TGFBRAP1, TIMM50, TLN1, TPCN1, TRAIP, TRAPPC13, TRMT2B, TUBA3C, UBQLN4, USP27X, VPS39, XRCC2, ZNF134, ZNF141, ZNF160, ZNF562, ZNF606, ZNF611, ZNF623, ZNF652, ZNF787
